Set: BRD-K65438558
Species: Homo sapiens
Database: Harmonizome dataset LINCS L1000 CMAP Chemical Perturbation Consensus Signatures
Set type: small molecule perturbation
Association: gene-small molecule associations by differential expression of gene following small molecule perturbation
Measurement: gene expression by L1000 assay

Increased expression (317):
ADAMTSL2 MT1X SSTR5 VPS37B PIWIL2 GRTP1 PRDM8 PYY2 NEUROG1 GPX3 OSBPL7 GSTM2 STXBP2 GATD3 ESPN FANCA LEP IDUA WFDC8 NLGN3 HDHD3 GSTM1 LPCAT3 KIF1C POM121
WSCD1 NFIB FGF17 ADIPOQ POU3F2 GBX2 CRYBB2 P2RX3 PDLIM1 EBF2 ETV3 DRG2 GLB1 NTN3 KCNQ2 SLC6A11 CIDEC NOP14-AS1 PHF7 KCNIP2 EEF1D KANK3 ABHD14A ENTPD6 AP5S1
JAM2 SLC7A6 NPAS1 SPI1 ACTMAP TAGLN ALX3 TNP1 ZNF669 ADRA2B PGAP6 BIRC5 PTPRS HKDC1 SNTG2 CSPG5 GRWD1 RFX2 BFSP1 MSI1 NOS2 GAS2L1 FER GCAT GSR
DBH BCL2L11 SFRP5 FABP3 SFXN3 OPA3 PCDHA10 ZNF821 RBMS3 SPATA6 TOM1L2 TPSD1 MARCKSL1 UBE2D4 CIB2 LIMK1 KRT3 SLC26A1 TBKBP1 SAP30BP TLX2 EPO PDGFA TTLL5 AQP7
KLK15 CDS2 CFAP410 PXDC1 PLA2G10 HNF1B NPC2 MYBPC3 ZNF79 FAM215A RND2 PLIN1 SEMA3G OR2H2 SLC1A7 BATF3 POU3F4 ANKFY1 BTNL8 GJA8 KLHDC8A MEGF8 OR3A2 PLCH2 RAD51D
UBTD1 GFER MAB21L1 IBSP SORBS3 RBBP9 CITED1 ANOS1 EXD3 DMC1 DENND2B SEMA6B SHH ETFB NGF LILRP2 JPT1 ATP13A2 AMDHD2 TP53TG5 ASAP3 RAB8A ATP6V0A4 EEF1AKMT2 DDX11
HOXD12 ERI3 ADRB1 IL36R TIMP4 PDE6G TMPRSS2 ANK2 BTNL3 S1PR2 PYY H1-1 TRABD VAX2 GPC3 ARPC4 GRIK4 FSTL3 ADGRL3 PHKG1 NF2 MAFK CYP20A1 LIN7A GRIK5
NRG2 G0S2 DECR1 KLK14 CHPT1 MALL PCDHGA1 LAMA2 CRYBB1 YBX2 VRTN EFNA2 MPDU1 CAPN5 P3H4 CLPP MRPL28 NKX2-8 NIPSNAP1 GAP43 PRMT7 SNRPB TUBB2B SLC38A12 RAB40C
MATN4 FBXL8 LBX1 CHPF2 ADAM17 FGF6 HS6ST1 ZNF711 DUX4L8 IRGQ EPCIP LAMB3 HMHB1 IFNAR2 CTNND2 OTUD7B HK2 HOXA6 SYNPO MKRN3 FLT3LG UBE2G2 CNIH3 FGF21 BACE2
ADRA2C NOC4L C8orf33 ACADS KCNQ4 AKT1 OR10H1 ARHGAP4 ZNF696 DENND2A ECE1 NAA10 SURF2 ITPK1 NUDT18 ANGPTL7 LDLR CORO1C AOPEP TRPV4 MATN2 PCDHB13 CEBPA ACTL7B ASIC4
SLC19A1 PELP1 PNKP BLTP2 HNF1A ZBTB16 RHBDD3 NCAPG GAA PCDHB6 CAMKMT POLR2J2 IBA57 DDC CHKA TIPIN RAB3IL1 ATP6V0D1 ERCC2 SLC50A1 PFAS ATP1A3 UNC119 ITGA7 TBC1D16
ALOX12B B4GALT7 FERMT2 CABP2 SHARPIN PHAF1 HOXC8 ENSA UBE2NL SAMD4A DLGAP5 DNAH17 SULT1C2 TEX261 KRT19 SERPINA3 FBLN5 NT5DC2 COMMD4 SLC52A2 SLC4A7 ADGRE5 IVD NABP2 GUCY2D
PDXK ACKR1 AKAP4 R3HCC1 MAPK4 ASXL1 APOE STAT3 PRR7 ACACB CYP2W1 OXCT2 NPHS1 ZMAT5 BCKDK DGCR6L FAM168A

Decreased expression (252):
HSP90B2P, STK25, ITGB5, CHST1, PTGS1, ZNF507, CXCL10, IFNA7, LGR5, PIK3R4, IFNA4, FEM1B, NT5E, NDUFA10, DUSP11, ARPC2, GCLC, KHDC4, ST6GALNAC5, ODAD2, CYP2B6, CXCL9, ITGB1BP2, SEPTIN2, LARP4,
MPL, SLC35A1, WDR26, NMBR, CBR1, ATP2C1, IFNA16, OVGP1, IFNA14, TFAP2A, ZNF451, BUB1B, TTC17, GDF15, EGLN1, OR2S2, YTHDF2, OR12D3, SERPINB2, TMPO, N4BP1, GABRA4, SERPINB7, GAD2, SYT13,
PRDM10, SLC38A2, COL15A1, MTO1, IFNA21, PARP8, WIPF2, PCDH17, PDE4DIP, CDH13, TLR3, IQCB1, CDK2, CHST4, RIC3, KLF8, PLSCR1, SMG8, IDO1, USP15, EDRF1, GRHL2, IK, FKBP15, TAAR2,
BCHE, PPWD1, ZNF835, CLEC4E, SLCO1B1, STX16, ITIH4, LPAR3, TBC1D12, REN, IFNA10, RPS6KA5, RCOR1, CD46, ZNF75D, ACAP2, RSRP1, ICMT, KCNH2, TTN, CHRM2, UBE2A, SMC4, POLR1HASP, LECT2,
GLS2, APOBEC3G, MEFV, NUP42, TAP2, LRRFIP1, ERBB3, ATG4A, THUMPD1, EIF4A2, MED23, ADAMTS6, CA1, RBM4B, IDI2-AS1, GLYR1, SPATA2, KLHL20, SLC38A1, PTPRN, RIOK2, STX1A, KHSRP, CHODL, ANKS1B,
DYNC1LI1, RRH, ST18, FARP2, SEMA3A, DCTD, MEIS1, MOGAT2, UBR2, NTNG1, BECN1, CCR2, LINC00574, ANKRD6, SLC2A9, MORC3, ADGRL2, SKIC3, HLA-DOB, THAP9-AS1, SCGB1D2, PSG9, RNF34, RFC4, RESF1,
GMCL1, PABPC1, ZWINT, KMO, NBR1, MCTP2, CXCL11, CLEC1B, NUP153, SEC62, TUBB1, PRUNE2, PLA2G12A, PICALM, POLR3B, CDC16, KCNMB3, ATG10, CUL3, MTX2, FTH1, ADCYAP1, ASCL3, LRTM1, AVL9,
TRAPPC11, SORBS2, PLAA, MXRA5, LINC00115, FAM20B, HJURP, STAM, NFE2L3, BLTP1, GAS6, PSMD1, SEC14L5, PSG2, PPP1R10, UPF3B, CDC5L, OTC, MELK, HOOK1, ETFDH, PPP2CA, TNFAIP8, HAO1, NCK1,
CABYR, SGCD, NCOA6, DUSP4, PMAIP1, MAP3K7, TAS2R14, CD200, KLK8, KCNJ2, MBNL1, AMMECR1, SYF2, PCDH7, AZF1, FOXA1, OR10H3, PKN2, YTHDF3, ANKRD55, UBE2D2, BLZF1, TP53BP2, DRC11, OR6A2,
DNTTIP2, SDS, WRAP73, SETD1B, EED, DLGAP2, LRRC31, UBE3A, DRD5, FOXF1, GBP1, IFNA17, CYLC1, PPP1R7, MICU2, NLRP2, IFIH1, DLK1, HOXB5, TRIP12, ATP5IF1, EPRS1, NKRF, GYS2, SH3BP4,
IL15RA, ZNF148
